Set: LJP006 HME1 3H-withaferin-a-1.11
Species: Homo sapiens
Database: Enrichr library LINCS L1000 Chem Pert
Set type: genes differentially expressed after treatment with a drug or compound
Resource: https://clue.io/

Up-regulated or higher (97):
IGLL3P, SLCO1B3, COL21A1, CLIC3, FBXL12, GATA2, HSPH1, IGKC, NR4A2, ZFP36, BHLHE40, IDI1, BAG3, RRP12, CHAC1, DNAJB4, HSPA8, NR4A1, H2BC8, SIK1, KLHL21, SRSF7, IGHM, HMGCR, KLF4,
ATP1B1, AKR1C1, ASNS, BLNK, PMAIP1, FOSB, ZNF331, OSER1, AKR1C2, TSPYL2, PPP1R15A, IGLV2-23, DUSP2, EGR1, GEM, IER5, TOB1, INSIG1, CTH, HSPA6, CBX4, CXCL12, NOSIP, CDKN1A, PTGS2,
RNF103, CKS2, HSPA1A, JUNB, IER2, MCL1, MSMO1, ODC1, ATF3, IGHD, EFNB2, GUSBP11, HSPD1, CEMIP2, CYP1B1, HEXIM1, IGL, IGKV4-1, HMOX1, IFRD1, FOS, IGLV3-19, XBP1, HLA-DQA1, DNAJB9,
TXNL4B, IGLJ3, ARC, DNAJA1, DDIT3, NUP58, DNAJB1, SCGB1D2, AKR1C3, GADD45B, DHCR7, HERPUD1, COL3A1, BTG2, IGKV3-20, EGR3, AKR1B10, KCTD5, NR4A3, JMJD6, IGKV1-5, S100P

Down-regulated or lower (43):
SPOCK1 NFIL3 NFKBIA TCF4 EFEMP1 DKK3 LTF ZNF22 STEAP1 PSD3 TNIP1 THBS1 CD24 ADO SORL1 SMAD3 CD47 POLE2 S100A8 ADRB2 THAP11 CCL20 ICAM1 SYT1 CA12
RELB F2R VSNL1 ARHGAP29 NEFH CXCL2 NRN1 ETS2 DUSP6 BHLHE41 G0S2 ACP6 BIRC3 SIRT3 CXADR RRS1 MYC KLHL9
